AC108488.3-ASO_G0234171_01-DEGs
Homo sapiens, Enrichr library FANTOM6 lncRNA KD DEGs

Set type: genes differentially expressed after knockdown, knockout, mutation or overexpression of the named gene
Resource: https://fantom.gsc.riken.jp/6/

Down-regulated or lower (36):
ACAN, APOOL, CADM1, CAMKMT, CD109, CERS5, CNIH3, DCTN6, DCUN1D5, DEAF1, ESRRA, GOLGA8A, L1CAM, LINC03009, MAGI2, ME3, MSN, NBAS, PDXDC2P, PDXDC2P-NPIPB14P, PTPN21, PTPRM, RAPGEF6, RFX2, RIN3,
RNASEH1-DT, RTKN2, SCMH1, SMC5, SMURF1, SNHG25, SNORD104, SPRED1, TNFAIP8, UBR3, WDFY2
